Retinoic acid_CHP-212
Homo sapiens, Harmonizome dataset Tahoe Therapeutics Tahoe 100M Perturbation Atlas

Retinoic acid perturbation in CHP-212 cell line (Tahoe Therapeutics)

Set type: drug perturbation
Association: gene-drug perturbation associations by differential expression of gene following drug perturbation
Measurement: gene expression by RNA-seq

Increased expression (100):
- VCL (vinculin)
- TLE4 (TLE family member 4, transcriptional corepressor)
- AKAP12 (A-kinase anchoring protein 12)
- ZSWIM6 (zinc finger SWIM-type containing 6)
- NFAT5 (nuclear factor of activated T cells 5)
- PLAT (plasminogen activator, tissue type)
- THSD4 (thrombospondin type 1 domain containing 4)
- FAM13A (family with sequence similarity 13 member A)
- EGR1 (early growth response 1)
- PBX1 (PBX homeobox 1)
- STAT3 (signal transducer and activator of transcription 3)
- PEAK1 (pseudopodium enriched atypical kinase 1)
- MYO1E (myosin IE)
- PTPRM (protein tyrosine phosphatase receptor type M)
- VMP1 (vacuole membrane protein 1)
- FNDC3A (fibronectin type III domain containing 3A)
- SLIT2 (slit guidance ligand 2)
- SIK2 (salt inducible kinase 2)
- NRIP1 (nuclear receptor interacting protein 1)
- PTPRD (protein tyrosine phosphatase receptor type D)
- ARIH1 (ariadne RBR E3 ubiquitin protein ligase 1)
- RBPJ (recombination signal binding protein for immunoglobulin kappa J region)
- KIAA1217 (KIAA1217)
- LINGO2 (leucine rich repeat and Ig domain containing 2)
- TMTC2 (transmembrane O-mannosyltransferase targeting cadherins 2)
- VEGFA (vascular endothelial growth factor A)
- RIGI (RNA sensor RIG-I)
- PDE3A (phosphodiesterase 3A)
- FERMT2 (FERM domain containing kindlin 2)
- NR4A3 (nuclear receptor subfamily 4 group A member 3)
- AUTS2 (activator of transcription and developmental regulator AUTS2)
- PLPP1 (phospholipid phosphatase 1)
- PDE10A (phosphodiesterase 10A)
- TIMP2 (TIMP metallopeptidase inhibitor 2)
- PLCB1 (phospholipase C beta 1)
- MCL1 (MCL1 apoptosis regulator, BCL2 family member)
- PDLIM5 (PDZ and LIM domain 5)
- HSP90AB1 (heat shock protein 90 alpha family class B member 1)
- ZMIZ1 (zinc finger MIZ-type containing 1)
- INTS6 (integrator complex subunit 6)
- FAM107B (family with sequence similarity 107 member B)
- PSD3 (pleckstrin and Sec7 domain containing 3)
- SOX9 (SRY-box transcription factor 9)
- PCBP2 (poly(rC) binding protein 2)
- TEAD1 (TEA domain transcription factor 1)
- DHRS3 (dehydrogenase/reductase 3)
- NCOR2 (nuclear receptor corepressor 2)
- ADGRB3 (adhesion G protein-coupled receptor B3)
- ADAMTS1 (ADAM metallopeptidase with thrombospondin type 1 motif 1)
- MYCN (MYCN proto-oncogene, bHLH transcription factor)
- MRTFA (myocardin related transcription factor A)
- GLI3 (GLI family zinc finger 3)
- HOMER1 (homer scaffold protein 1)
- THBS1 (thrombospondin 1)
- CTNNB1 (catenin beta 1)
- EXT1 (exostosin glycosyltransferase 1)
- PTPRE (protein tyrosine phosphatase receptor type E)
- FMN1 (formin 1)
- TPM1 (tropomyosin 1)
- HILPDA (hypoxia inducible lipid droplet associated)
- RAB7A (RAB7A, member RAS oncogene family)
- IGFBP5 (insulin like growth factor binding protein 5)
- KDM4C (lysine demethylase 4C)
- GLCCI1 (glucocorticoid induced 1)
- TRA2A (transformer 2 alpha homolog)
- MX2 (MX dynamin like GTPase 2)
- ENPP2 (ectonucleotide pyrophosphatase/phosphodiesterase 2)
- RASSF8 (Ras association domain family member 8)
- DUSP10 (dual specificity phosphatase 10)
- PCM1 (pericentriolar material 1)
- ROBO1 (roundabout guidance receptor 1)
- ASH1L (ASH1 like histone lysine methyltransferase)
- IGF2 (insulin like growth factor 2)
- HIVEP2 (HIVEP zinc finger 2)
- RARA (retinoic acid receptor alpha)
- PAPOLA (poly(A) polymerase alpha)
- DKK2 (dickkopf Wnt signaling pathway inhibitor 2)
- CCNL1 (cyclin L1)
- KCNT2 (potassium sodium-activated channel subfamily T member 2)
- PFKFB4 (6-phosphofructo-2-kinase/fructose-2,6-biphosphatase 4)
- ASPH (aspartate beta-hydroxylase)
- KLF7 (KLF transcription factor 7)
- KDM2A (lysine demethylase 2A)
- ZCCHC7 (zinc finger CCHC-type containing 7)
- ZNF148 (zinc finger protein 148)
- RBFOX2 (RNA binding fox-1 homolog 2)
- HNRNPC (heterogeneous nuclear ribonucleoprotein C)
- LGR5 (leucine rich repeat containing G protein-coupled receptor 5)
- CPED1 (cadherin like and PC-esterase domain containing 1)
- NPAS2 (neuronal PAS domain protein 2)
- EPC2 (enhancer of polycomb 2)
- MAGI2 (membrane associated guanylate kinase, WW and PDZ domain containing 2)
- RCOR1 (REST corepressor 1)
- EIF2AK2 (eukaryotic translation initiation factor 2 alpha kinase 2)
- EFNA5 (ephrin A5)
- CTNND1 (catenin delta 1)
- MAPK10 (mitogen-activated protein kinase 10)
- DNM3 (dynamin 3)
- ERBIN (erbb2 interacting protein)
- AKAP9 (A-kinase anchoring protein 9)

Decreased expression (100):
- DDX1 (DEAD-box helicase 1)
- NRG1 (neuregulin 1)
- HSPA5 (heat shock protein family A (Hsp70) member 5)
- PTMA (prothymosin alpha)
- COL3A1 (collagen type III alpha 1 chain)
- COL1A1 (collagen type I alpha 1 chain)
- VIM (vimentin)
- SYT1 (synaptotagmin 1)
- CADM2 (cell adhesion molecule 2)
- RPS6 (ribosomal protein S6)
- RPS24 (ribosomal protein S24)
- RPL23 (ribosomal protein L23)
- RPL38 (ribosomal protein L38)
- AHNAK (AHNAK nucleoprotein)
- HIF1A (hypoxia inducible factor 1 subunit alpha)
- PCDH9 (protocadherin 9)
- TPT1 (tumor protein, translationally-controlled 1)
- EIF1 (eukaryotic translation initiation factor 1)
- RAD21 (RAD21 cohesin complex component)
- TRIB2 (tribbles pseudokinase 2)
- GNAS (GNAS complex locus)
- SPAG9 (sperm associated antigen 9)
- PRRC2C (proline rich coiled-coil 2C)
- RPL4 (ribosomal protein L4)
- NAMPT (nicotinamide phosphoribosyltransferase)
- H3-3B (H3.3 histone B)
- CSDE1 (cold shock domain containing E1)
- CD36 (CD36 molecule (CD36 blood group))
- RPLP1 (ribosomal protein lateral stalk subunit P1)
- LPIN1 (lipin 1)
- AOPEP (aminopeptidase O (putative))
- RPL35A (ribosomal protein L35a)
- SOS1 (SOS Ras/Rac guanine nucleotide exchange factor 1)
- NALF1 (NALCN channel auxiliary factor 1)
- CEP95 (centrosomal protein 95)
- ADGRG6 (adhesion G protein-coupled receptor G6)
- RPL19 (ribosomal protein L19)
- BIRC6 (baculoviral IAP repeat containing 6)
- DNAH14 (dynein axonemal heavy chain 14)
- NME2 (NME/NM23 nucleoside diphosphate kinase 2)
- ANGPT1 (angiopoietin 1)
- PRKDC (protein kinase, DNA-activated, catalytic subunit)
- ZNF804A (zinc finger protein 804A)
- RPL35 (ribosomal protein L35)
- HMGB2 (high mobility group box 2)
- RPLP0 (ribosomal protein lateral stalk subunit P0)
- RPL26 (ribosomal protein L26)
- MATR3 (matrin 3)
- MDM2 (MDM2 proto-oncogene)
- EIF3A (eukaryotic translation initiation factor 3 subunit A)
- FKBP10 (FKBP prolyl isomerase 10)
- MIB1 (MIB E3 ubiquitin protein ligase 1)
- IRF2BP2 (interferon regulatory factor 2 binding protein 2)
- IFI16 (interferon gamma inducible protein 16)
- LMNA (lamin A/C)
- GPC5 (glypican 5)
- TNPO1 (transportin 1)
- NUCKS1 (nuclear casein kinase and cyclin dependent kinase substrate 1)
- CALM2 (calmodulin 2)
- UNC5C (unc-5 netrin receptor C)
- IGF1R (insulin like growth factor 1 receptor)
- IQGAP1 (IQ motif containing GTPase activating protein 1)
- ITFG1 (integrin alpha FG-GAP repeat containing 1)
- SMARCC1 (SWI/SNF related BAF chromatin remodeling complex subunit C1)
- RO60 (Ro60, Y RNA binding protein)
- FOXK2 (forkhead box K2)
- DDX5 (DEAD-box helicase 5)
- PRR11 (proline rich 11)
- TOP2A (DNA topoisomerase II alpha)
- EIF4A1 (eukaryotic translation initiation factor 4A1)
- GARS1 (glycyl-tRNA synthetase 1)
- TAF1D (TATA-box binding protein associated factor, RNA polymerase I subunit D)
- PLEKHA5 (pleckstrin homology domain containing A5)
- KPNB1 (karyopherin subunit beta 1)
- IARS1 (isoleucyl-tRNA synthetase 1)
- DSCAM (DS cell adhesion molecule)
- SEC23A (SEC23 homolog A, COPII component)
- HAND2 (heart and neural crest derivatives expressed 2)
- PRKRIP1 (PRKR interacting protein 1)
- CDH2 (cadherin 2)
- ACTG1 (actin gamma 1)
- UBE2D3 (ubiquitin conjugating enzyme E2 D3)
- UBE2O (ubiquitin conjugating enzyme E2 O)
- VPS54 (VPS54 subunit of GARP complex)
- HDLBP (high density lipoprotein binding protein)
- RPL34 (ribosomal protein L34)
- SEC63 (SEC63 protein translocation regulator)
- GNA13 (G protein subunit alpha 13)
- USP3 (ubiquitin specific peptidase 3)
- TMSB10 (thymosin beta 10)
- ZMYM2 (zinc finger MYM-type containing 2)
- KIF5B (kinesin family member 5B)
- FBXW7 (F-box and WD repeat domain containing 7)
- ANKS1B (ankyrin repeat and sterile alpha motif domain containing 1B)
- PCNX1 (pecanex 1)
- TUBB (tubulin beta class I)
- FUBP3 (far upstream element binding protein 3)
- RBMS3 (RNA binding motif single stranded interacting protein 3)
- KLHL5 (kelch like family member 5)
- CDC27 (cell division cycle 27)
